Organism: Homo sapiens
Source: Harmonizome dataset LINCS L1000 CMAP Signatures of Differentially Expressed Genes for Small Molecules
Set type: small molecule perturbation
Association: gene-small molecule associations by differential expression of gene following small molecule perturbation
Measurement: gene expression by L1000 assay

Increased expression (56):
NID2, CXCL8, NQO1, STEAP1, RAD23B, GCLC, LCN2, GNG11, WIPI1, ESR1, TM4SF1, TFPI2, SLC7A11, TSC22D1, TSPYL5, DHDDS, 1060P11.3, ME1, SERPINB2, ABCB6, MMP3, ASNS, GOLT1B, EMX2, STC1,
WT1, SLC7A8, CANX, ADIRF, ASS1, MLLT11, GCLM, TTC39A, CXCL5, VAT1, IL32, CTSL, HBB, LY96, LBH, CD163, SLC16A6, NUCB2, MT1X, S100A9, BLVRB, TUBB2A, SQSTM1, HMOX1, MAFB,
JAG1, FCGBP, CA1, SLC30A1, BHLHE41, EPHX1

Decreased expression (41):
ABAT, ADD3, ALDH1A3, APOD, CTNNAL1, CTSH, DEPTOR, DLC1, DPYD, EFEMP1, EFHD1, ENC1, ENO1, ENPP2, ERBB3, F2R, GPRC5A, HLA-DRA, HLA-DRB1, IFITM1, IFITM3, ITPR1, KIF20A, LAPTM4B, MBOAT7,
MGP, MYBL1, NRGN, PBX3, PIK3R1, PPA1, PTMA, RRM2, SLC2A5, SORBS2, SPARC, SPOCK1, TFAP2B, TIAM1, TPM1, VCAN

Gene set: BRD-K84895041_BMY 45778_A375_24.0_h_10.0_um
